Organism: Mus musculus
Source: Enrichr library RNAseq Automatic GEO Signatures Mouse
Set type: genes differentially expressed between conditions of a GEO RNA-seq study

Up-regulated or higher (250):
6820431F20Rik, Abca2, Abca4, Abca5, Adamts18, Adamts20, Adgrb3, Adgrl2, Akap9, Ankrd10, Anln, Ap1ar, Arhgef10, Arhgef28, Atp11a, Atp13a4, Atp8b2, BC030336, Bcas1, Bicd1, Bltp1, Brwd1, Ca14, Cacna1b, Cacna1c,
Camk2n1, Ccl25, Ccnt2, Ccp110, Cdc37l1, Celsr2, Cers4, Chdh, Chpt1, Cipc, Cldn11, Coch, Col1a2, Csmd1, Ctdspl, Cttnbp2, Cyth1, D630045J12Rik, Dbndd2, Ddr1, Dixdc1, Dmxl2, Dock5, Dock9, Dop1b,
Drd1, Dync1li2, Ecrg4, Elp6, Eml5, Enpp2, Ephx4, Erbb3, Ermn, Ermp1, F3, F5, Fam135a, Farp1, Fat1, Fbxl12, Fgfr1, Folr1, Fry, Gabra4, Gcc2, Gid4, Gls, Gm13340, Gm14391,
Gm15446, Gm21092, Gm29216, Gm29666, Gm5148, Gm6483, Golgb1, Gpatch8, Gpcpd1, Gpm6b, Gpr37, Gpr88, Grik2, Grk3, Hdhd5, Hdx, Hectd4, Igf2r, Il1rap, Itgb8, Jakmip3, Jam3, Jph1, Kctd3, Kif5a,
Klhl2, Kmt2d, Kndc1, Krabd3, Krt12, Lgi3, Lrp1b, Lrrc1, Lrrc10b, Lrrc17, Lrrc4c, Lrrc8b, Mal, Map1a, Map2, Map4k5, Mapk1ip1, Mars2, Mboat2, Mdga2, Mdm4, Mfn1, Mmp16, Mobp, Mphosph9,
Msantd2, mt-Atp6, mt-Atp8, mt-Co1, mt-Co2, mt-Co3, mt-Cytb, mt-Nd1, mt-Nd2, mt-Nd3, mt-Nd4, mt-Nd4l, mt-Nd5, mt-Nd6, Mag, Mtor, Mtrnr2l7, Mycbp2, Myrf, Myt1, N4bp2, Nbeal1, Ndst3, Neo1, Nfat5,
Nktr, Npas2, Nphp3, Cnp, Nrsn1, Olfml1, Pcdh15, Pcgf6, Pclo, Pcnx2, Pcolce, Pcolce2, Pdgfra, Per2, Pex5l, Phactr3, Phospho1, Plekhg3, Plp1, Pls1, Ccn3, Plxnd1, Pou2f1, Pou3f2, Mbp,
Ptch1, Ptgds, Ptk7, Ptpdc1, Ptprd, Qtrt2, R3hdm4, Ralgapa1, Ralgapa2, Ralgds, Rapgef4, Rbm24, Rftn2, Rgs14, Rgs9, Rhpn2, Rnd2, Rnf144a, Rtl1, Ryr2, S100pbp, S1pr5, Satb2, Scn2a, Scn3a,
Sec14l5, Sema3d, Serinc5, Serpind1, Slc12a2, Slc13a4, Slc20a2, Slc44a1, Slc4a4, Slc6a20a, Smco3, Snx33, Spop, Spry2, St18, St6gal2, Sv2b, Svip, Tet2, Thap12, Tlcd5, Tmem181a, Tmem181b-ps, Tmem278, Tnfaip6,
Tnrc6c, Trank1, Trim59, Trrap, Tspan2, Ttr, Ubn2, Ubr4, Unc79, Usp34, Usp9x, Vps13d, Wfs1, Zbed6, Zbtb37, Zbtb38, Zcchc7, Zdhhc17, Zfp101, Zfp169, Zfp182, Zfp280c, Zfp317, Zfp799, Zfp948

Down-regulated or lower (250):
Abi3, Acads, Adap2, AI467606, Aif1, Akna, Akr1a1, Alox5ap, Ankrd44, Apbb1ip, Arap1, Arhgap25, Arhgap30, Arhgap45, Arrb2, Dok1, Asah1, B2m, Bin2, Blnk, Bmp2k, Btk, C1qa, C1qb, C1qc,
Casp8, Ccdc88b, Ccnd1, Cd300c2, Cd33, Cd37, Cd53, Cd68, Cd74, Cd84, Cd86, Cebpa, Clip3, Clta, Cmklr1, Cmtm3, Cmtm6, Cnot8, Cnpy3, Cotl1, Creg1, Csf1r, Csk, Cst3, Ctsa,
Ctsb, Ctsh, Ctss, Cttnbp2nl, Cx3cr1, Cyfip1, Cyth4, Dapp1, Dnase2a, Dock2, Dock8, Dusp6, Ecscr, Edem2, Ehd4, Epsti1, Ets1, F11r, Fam91a1, Fbxw8, Fcgr3, Fes, Fez2, Fkbp15, Fli1,
Fmnl3, Frmd4b, Fscn1, Galnt10, Galnt12, Gcnt1, Gmip, Gna15, Gnai2, Gng10, Gng2, Gns, Gpr183, Gpsm3, Grap, Grb2, Grn, H2-DMb1, Havcr2, Hexb, Hfe, Hhex, Hk2, Htr3a, I830077J02Rik,
Dap, Ifnar2, Ifngr1, Ik, Ikzf1, Il10ra, Il10rb, Il21r, Il6ra, Inpp5d, Irag2, Irf5, Irf8, Itgam, Itgb2, Itgb5, Itpr2, Itpripl1, Elk3, Kcnk6, Khk, Lair1, Laptm5, Lgals9, Lgmn,
Lpcat2, Lrch4, Lrp5, Lrrk1, Ly6e, Ly86, Lyn, Lyz2, Maf, Mafb, Man2b1, Man2b2, Mcfd2, Mertk, Mims2, Mknk1, Mob1a, Mpeg1, Mylip, Nagpa, Ncaph, Ncf2, Nckap1l, Necap2, Neurl3,
Nfam1, Nfatc1, Nono, Npc2, Npl, Tec, Nucb1, Orai1, Osbpl11, Ostf1, P2ry6, Pacc1, Pacsin2, Pald1, Pag1, Parvg, Pik3cg, Plcg2, Plek, Plekho1, Pnp, Pon3, Ppp1r18, Ppp1r3b, Prmt2ip,
Psd4, Ptafr, Ptger1, Ptgs1, Ptpn18, Ptprc, Rab3il1, Rasal3, Rassf2, Rassf5, Rcsd1, Renbp, Rhoa, Rin3, Rinl, Rnaset2a, Rnaset2b, Rnf130, Rps6ka1, Rrbp1, Rubcnl, Sall1, Sash3, Scamp2, Serinc3,
Sh3glb1, Sipa1, Slc25a45, Slc29a3, Slc7a8, Snx17, Snx18, Snx5, Sowahc, Sp110, Spint1, Sqor, Stab1, Stat6, Sting1, Stk10, Syk, Syngr2, Tal1, Tcn2, Tent5a, Tgfb1, Tgfbr2, Tifab, Tln1,
Tmem119, Tmem37, Tmsb4x, Tnfaip8l2, Tnfrsf13b, Tnfrsf1b, Lcp1, Tpst2, Traf3ip3, Trim26, Tspan14, Ttc7, Twf2, Tyrobp, Ube2l3, Unc93b1, Vav1, Vip, Vsir, Was, Wasf2, Wdfy4, Wipf1, Xlr, Znrf2

Set: Studies Astroglia Lps Experiment GSE140974 1
Study: GSE140974
